BD-70-EK54_1uM
Homo sapiens, Harmonizome dataset NIBR DRUG-seq U2OS MoA Box Gene Expression Profiles

Dose=1uM (Novartis)

Set type: drug perturbation
Association: gene-drug perturbation associations by differential expression of gene following drug perturbation
Measurement: gene expression by RNA-seq

Increased expression (1):
PPDPF
